# BRD-K03567921

Organism: Homo sapiens
Source: Harmonizome dataset LINCS L1000 CMAP Chemical Perturbation Consensus Signatures
Set type: small molecule perturbation
Association: gene-small molecule associations by differential expression of gene following small molecule perturbation
Measurement: gene expression by L1000 assay

Increased expression (8):
CASP2, MT1X, EIF1AY, HNRNPL, CYP27B1, SUV39H1, E2F2, SBNO1

Decreased expression (2):
DNM1L, NR3C1
